# CPC007 A375 24H-BRD-K30381384-10.0

Organism: Homo sapiens
Source: Enrichr library LINCS L1000 Chem Pert
Set type: genes differentially expressed after treatment with a drug or compound
Resource: https://clue.io/

Up-regulated or higher (61):
ABCE1, ABCG1, ADA, ADAM20, AKT1, ALDH3A2, AMDHD2, APEH, APPBP2, APRT, ASRGL1, ATN1, ATP2A3, AZI2, B4GALT7, BAG4, CACNG4, CADM4, CALY, CAPN9, CCDC91, CCL17, CD40, CDKN2D, CEP97,
CLTB, CPNE3, CTRB2, DBH, DDX23, DKFZP434A062, DNAJC9, GRIP2, GYG2, IL27RA, JPT2, KIF2A, MAGEB2, MTMR2, NR2E3, NTRK2, POU5F1P4, PROM1, PTK2B, PVR, QKI, RPAIN, SASH3, SIGLEC7, SUB1,
SYDE1, TBC1D1, TMEM109, TNFSF18, ZNF329, ZNF821, ZNF83, ZNF862, ZNF91, ZWILCH, ZWINT

Down-regulated or lower (29):
- COMT (catechol-O-methyltransferase)
- PUM2 (pumilio RNA binding family member 2)
- REEP4 (receptor accessory protein 4)
- CIZ1 (CDKN1A interacting zinc finger protein 1)
- PUF60 (poly(U) binding splicing factor 60)
- RPA1 (replication protein A1)
- NFIB (nuclear factor I B)
- ADM (adrenomedullin)
- GPAA1 (glycosylphosphatidylinositol anchor attachment 1)
- OPLAH (5-oxoprolinase, ATP-hydrolysing)
- XPNPEP2 (X-prolyl aminopeptidase 2)
- NRTN (neurturin)
- COL10A1 (collagen type X alpha 1 chain)
- FTH1P5 (ferritin heavy chain 1 pseudogene 5)
- HLF (HLF transcription factor, PAR bZIP family member)
- PDE4DIP (phosphodiesterase 4D interacting protein)
- SGF29 (SAGA complex associated factor 29)
- NPEPL1 (aminopeptidase like 1)
- PPP2R5A (protein phosphatase 2 regulatory subunit B'alpha)
- DENR (density regulated re-initiation and release factor)
- RREB1 (ras responsive element binding protein 1)
- CLTA (clathrin light chain A)
- ADRB3 (adrenoceptor beta 3)
- C6orf62 (chromosome 6 open reading frame 62)
- ADAM17 (ADAM metallopeptidase domain 17)
- CGREF1 (cell growth regulator with EF-hand domain 1)
- DTNA (dystrobrevin alpha)
- NRSN2 (neurensin 2)
- HAVCR1 (hepatitis A virus cellular receptor 1)
